bleomycin DB00290 mouse GSE485 sample 2685
Mus musculus, Enrichr library Drug Perturbations from GEO

Study: GSE485
Set type: genes differentially expressed after treatment with a drug or compound
Resource: http://www.ncbi.nlm.nih.gov/geo/

Up-regulated or higher (513):
Aamp Abcg1 Abhd16a Acaa2 Aco2 Actr3 Acvrl1 Adcy4 Adrb2 Ahcyl1 Akirin2 Akr1b8 Alas2 Aldh2 Amotl2 Anapc5 Anxa1 Anxa11 Anxa3 Anxa6 Aopep Ap1s1 Hap1 Aplp2 Arf4
Arf5 Arhgdia Arhgdib Arl2bp Arln Arpc4 Atf4 Atox1 Atp11a Atp1b3 Atp5c1-ps Atp5f1a Atp5if1 Atp6v0b Atp6v1d Atp6v1g1 Aup1 B4galt1 Basp1 Bcl3 Brk1 Brox Bsg Btf3 Bud31
C1ra C4a Capns1 Cavin1 Cavin2 Cavin3 Cbfb Ccnd1 Ccnd3 Ccng1 Cct7 Cd14 Cd164 Cd200 Cd24a Cd47 Cd52 Cd63 Cd81 Cd93 Cd99 Cdc42 Cdc42ep4 Cdkn1a Cebpb
Cebpd Cfl1 Chd4 Chi3l1 Cldn5 Clic1 Clic4 Clk1 Cltc Cnn3 Cog6 Col1a1 Col4a1 Col4a2 Col6a1 Copb2 Coro1c Cox6a1 Cox6c Cox7a2 Crip1 Crip2 Cript Csde1 Csnk1a1
Csrp1 Cstb Ctla2a Ctnnb1 Ctps1 Ctsh Ctss Cxcl1 Cxxc1 Cyb561 Cyb5a Cyb5r3 Cyp2b10 Dazap2 Dcaf12 Dcn Ddb1 Ddit4 Ddx39b Dhrsx Dnaja1 Dock9 Dscaml1 Dusp1 Dynll1
Ece1 Efnb2 Lbp Ei24 Eid1 Eif1 Eif1b Eif2s3x Eif3c Eif3g Eif3j1 Eif3k Eif4a2 Elob Elovl5 Nbl1 Ephx1 Erh Errfi1 Esd Ezr Fam120a Fkbp1a Fkbp9 Flii
Fmo1 Foxo4 Furin Gabarap Gas6 Gbp2 Gbp3 Gclc Gdf15 Gdi1 Gfpt2 Gja1 Glmp Glrx3 Gltp Gm10221 Gm11353 Gm11847 GM20341 Gm3724 Gm4354 Gm4983 Gm7334 Gng5 Gorasp2
Gpc3 Gpx2 Grcc10 Grina Gsk3a Gstm2 Gsto1 Gstp1 H1f0 H2-K2 H2-T13 H2bc4 H3f3b H6pd Hbb-b2 Hcfc1r1 Hdac7 Hdlbp Hgs Hif1a Higd2a Hint1 Hk1 Hmgn1 Hnrnph1
Hpcal1 Hpgd Hsd17b11 Hsp90aa1 Hspa5 Hspa8 Hspa9 Hspd1 Hsph1 Htra2 Hypk Icam1 Id2 Ifit1 Ifit3 Ifitm3 Igf2bp2 Igfbp2 Igfbp6 Il6st Ilrun Immt Irf9 Itm2b Itm2c
Itpkb Jtb Jup Kctd10 Kitl Klf6 Krt7 Krt8 Krtap5-1 Lamc2 Laptm5 Lats2 Ldha Lgals1 Lgals3bp Lmna Lmo7 LOC674800 Lpp Lrg1 Lrp1 Lrrc58 Ltbp4 Lyve1 Macf1
Manf Marcks Mbnl1 Mcfd2 Mcl1 Mcrip1 Mdh2 Mdm2 Mfge8 Mgst1 Micos10 Mir686 Mlf2 Mgat1 Morf4l1 Morf4l2 Mrfap1 Mrpl18 Mrpl52 Mt1 Mt2 Mxd4 Myadm Myh14 Myh9
Mylk Mypop Nckap1 Ndufa5 Ndufb5 Ndufs2 Ndufv1 Nek7 Nfe2l2 Nfkbia Nop10 Nrp1 Nucb1 Nucleolin Nudcd3 Nudt3 Nupr1 Nutf2 Oaz2 Ociad1 Ogdh Ogfr Or13j1 Osmr Park7
Pcbp1 Pcbp2 Pcolce Pdha1 Pea15a Pgrmc1 Phlda3 Pim3 Pkm Pkp4 Pla2g12a Pla2g1b Plac8 Plet1 Plk2 Plp2 Plpp1 Pltp Pnp Polr2l Polr2m Ppib Ppp1cb Ppp1r18 Ppp2cb
Ppp2r5a Ppp4c Ppp6r3 Prdx5 Prdx6b Prkar1a Prnp Prr13 Psma2 Psma3 Psma6 Psmb3 Psmb8 Psmc6 Psmd3 Ptbp3 Ptges3 Ptma Ptp4a1 Ptp4a2 Ptp4a3 Ptpn1 Ptprb Pttg1ip Pum2
Qdpr Rab11a Rab12 Rab18 Rabac1 Rack1 Ralbp1 Ramp2 Ran Rarres2 Rbm3 Rbm42 Rdx Reep5 Rela Rhob Rhoc Rnase4 Rnasek Rnaset2a Rnf11 Rnf141 Rnf181 Rpl10a Rpl18
Rpl23a Rpl27a-ps4 Rpl3 Rpl36 Rpl37 Rpl7 Rpn2 Rps10 Rps5 Rsph1 Rsrp1 Rtn4 Rxrb S100a8 Sar1a Saraf Sbds Scarb1 Scn1b Sec61a1 Sec61g Selenbp1 Selenot Sem1 Septin2
Septin7 Serinc3 Serp1 Serpina3g Serpina3n Serpinb6a Serpinb9 Serpine2 Serping1 Serpinh1 Sft2d1 Sgk1 Sgta Sh3bgrl Shisa5 Shroom3 Sidt2 Ski Slc12a2 Slc12a4 Slc25a36 Slc25a4 Slc30a3 Slc35b1 Slc39a7
Slc39a8 Slc3a2 Slc66a3 Smad6 Smdt1 Snrpd2 Snrpe Snu13 Snx3 Snx6 Sod1 Sod3 Xdh Sparc Sparcl1 Spop Sprr2e Sptlc1 Srp14 Srsf2 Srsf5 Srsf9 Stat3 Stk40 Stom
Sumo3 Sun2 Susd6 Svil Tacstd2 Tagln Tagln2 Tapbp Tceal9 Tcn2 Tff1 Tgtp1 Thbs1 Timm13 Timp3 Tle5 Tmed7 Tmem160 Tmem165 Tmem176a Tmem205 Tmem259 Tmem43 Tmod3 Tnpo2
Tomm7 Top1 Tpm4 Tpp1 Tra2b Trim28 Trpc4ap Tsc22d1 Tspan9 Tspo Tssc4 Tubb2a Tubb5 Tubb6 Txn2 U2af2 Ube2l3 Ube2r2 Ubl3 Ubl5 Ubtf Ugdh Ugt1a10 Unc119b Uqcr10
Uqcrc1 Uqcrq Usp18 Vkorc1 Vmp1 Vps28 Wbp1 Wdr83os Xbp1 Ywhah Zfand6 Zmynd11 Zwint

Down-regulated or lower (87):
Wfdc2, Tpt1, Bpifb1, Gm6570, Ahnak, Hp, Il1rn, Rps2, Mgp, Ly6e, Rps6, Scgb1a1, Rplp0, Slc34a2, Hc, Jund, Hdgf, Rpl37a, Igkj1, Ptms, Sftpc, Rpl34, App, Ppia, Tuba1c,
Lyz2, Lamp1, Rpl21, Ly6a, Tuba1b, Eng, Ftl1-ps2, Ccl3, Eef1a1, Snrpb, Cyp2f2, Cxcl2, Rps23, Sptbn1, Fth1, Hopx, Cdh5, Rpl8, Plk3, S100a6, Ywhaz, Sprr1b, Tuba1a, Actb, Myl12b,
Ly6c1, Rps27rt, Hbb-b1, Gpx3, Rps15a, Cox7c, Rps24, Hsp90ab1, C3, Dnaaf10, Rpl5, Sftpb, Ubb, Rnf10, Myl12a, Npc2, H2-K1, Cd74, Rpl41, Rpl19, B2m, Hba-a2, Gnai2, Hba-a1, Inmt,
Saa3, Rplp1, Ager, Rps28, Vamp8, Gsn, Tmsb4x, Scd1, Rps3a1, Calm2, Ybx1, Gnas
